# Myc Activation - 8 hours mouse GSE4356 sample 752

Organism: Mus musculus
Source: Enrichr library Gene Perturbations from GEO
Set type: genes differentially expressed after knockdown, knockout, mutation or overexpression of the named gene
Resource: http://www.ncbi.nlm.nih.gov/geo/

Up-regulated or higher (428):
Rfng, Mrpl16, Reg3g, Mcm4, Set, Klk1, AI594671, Klk1b5, Bzw2, Npm3, Tipin, Acsl5, Lilrb4a, Ptdss1, Pole2, Ppp5c, Pms2, Ier3, Uck2, Msh2, Haus6, Snu13, Agap3, Fcf1, Cstf2,
Nudt19, Adig, Pola1, Mcm10, Matn2, Scd1, Ccl9, Pnliprp1, Mllt3, Ech1, Gnpnat1, Ntmt1, Lrrfip1, Tmem123, Thbs1, Tom1l1, Prim1, 5730408K05Rik, Bcat2, Hnrnpa2b1, Pak1ip1, Eif2b1, Reep6, Bcap29, Csf1,
Utp4, Cdca8, Nrsn1, Cdk1, Rnase1, Rfc5, Cse1l, Pgk1, Nap1l1, Topbp1, A530040E14Rik, Hnrnpr, Mrpl12, Mrpl34, Ndufab1, Lilrb4b, Nucleolin, Socs3, Sez6, Amy2a4, Clps, Dmbt1, Tspan4, Tkt, Tsku,
Ifrd2, Hspa9, Apbb1ip, Taf1d, Saa3, Wfdc21, Pdcd2, Dnaaf10, B4galnt1, Ccl7, Cd72, Fxyd3, Odc1, Prss2, C3, Klk1b1, Lancl1, Rbmxl1, Slc35e4, Enkd1, Gart, Tubb3-ps1, Gmip, Fam120a, Ctse,
Slc29a2, Fen1, Prss1l, Phldb1, Hspa14, Rab33a, Evl, GM19286, Parp1, Bola2, Casp4, Pcna, Nop56, Pnp, Mgst1, Vmp1, Mcm5, Ube2t, Rtn1, Cdc6, Ebna1bp2, Sycn, Prss3b, Ppp2ca, Adpgk,
Pon1, Nrtn, Ptcd3, Ddx51, Hnrnpd, Il1b, Pspc1, Abcg2, Rrp1b, Polr2e, Sppl2b, Mtv43, Rb1, Rrp12, Eif3j1, Cxcl2, Hck, Ptges3, Cetn3, Il1rn, Dhx9, Snrpd3, Snrpg, E2f1, Klk1b9,
Cdo1, Phb2, Alg5, Lgals3, Timcc, Mcoln2, Clec4d, Slc6a8, Timm23, Slc37a4, Dnajc2, Eif1ax, Hspa5, S100a9, Arg1, Plk4, Cdca7, S100a8, Marco, Cinp, Hes6, Rasa3, Hdc, Piga, Smc4,
Fmr1, Try5, Slc6a15, Ptger4, Pno1, Cela2a, Mecr, Sinhcaf, Colgalt1, Timm9, Bag1, Pdk1, Cfd, Ilkap, Slc35b2, Nop58, Serpinb2, Mrps26, Gmnn, Rbm3, Erh, Tcerg1, Gng10, Ankrd28, 2610201A13Rik,
Tcof1, Cebpb, Xdh, Hp, Txn1, Vars1, Snrpd2, Phtf2, Las1l, Hmgb1, Dek, Klk1b22, Ifi211, Cd1d1, Polr1b, Rpa2, Hmgb3, Mxi1, Pitpnm1, Jpt1, Elovl6, Tcf19, Tomm70a, Adipoq, Usp2, Eno1b,
Ezh2, Wdr55, Ppp1cb, Pes1, Dock5, Orc6, Ptma, Pmm1, Tmem97, Cxcl5, Cxcl1, Pfdn2, Ttc14, Cebpd, Surf6, Birc5, Rabepk, Nhp2, Adsl, Gcat, Bub1, Dna2, Dbi, Ak4, Top2a,
Ak2, Npm1, Trim59, Phf5a, Ipo5, Nefh, Ppm1g, Cd14, Farsb, Tacc3, Psmg2, Thop1, Jag2, Eif4ebp1, Setd6, Tff2, Cycs, Dtl, Zfp692, Cd52, Lsm7, Psat1, Tuba1b, Mad2l1, Slfn4,
Gadd45b, Cuzd1, Ube2e1, Wwc1, Rrs1, Supv3l1, Sf3b5, Abcb1b, G6pdx, Snrpd1, Eif1a, Rbbp4, Cdca5, Lsm3, Smoc1, Top2b, Cdt1, 2610005L07Rik, Reg1, Cidec, Ssbp4, Gusb, Taf10, Ibtk, Ptrh2,
Plin4, Wdhd1, Eftud2, Mat2a, Nip7, Chek1, Cd5l, Tuba1c, Hars1, Reg3a, Cyrib, Slc16a1, Tysnd1, Mcm2, Brca1, Usp1, Zfp101, Ran, Ddhd2, Isyna1, Lgmn, Ccnd1, Mcm3, Tfdp1, Rnaseh2a,
Ca2, Reg2, Cct8, Cxcl13, Fasn, Nptn, Lgals1, Uchl5, Josd1, St6galnac4, Ptp4a1, Ifi30, Ptgis, Fancm, Chpt1, Strn3, Arhgdig, Nup85, Polr3k, Ppan, F3, Rnaseh2c, Sod2, Ctrb1, Ranbp1,
Eif2s1, Snrpa1, Comtd1, Idi1, Rad50, Ccdc80, Cks1b, Plac8, Kif2a, Cd53, Chi3l1, Brca2, Strap, Nutf2, U2af1, Grk6, Tamm41, Tyms, Nup54, Nasp, Napsa, Lpl, Lrg1, Pds5a, Mrps15,
Rbbp7, Nsun2, Reg3b, Sf3b6, Timm8a1, Ly6a, 2700099C18Rik, Uxs1, Hsd3b7, Nop16, Try10, Sdc4, 2610042L04Rik, Ch25h, Pnpt1, Myc, Uhrf1, Nt5dc2, 2410002F23Rik, Tfb2m, Ctps1, Trnt1, Ccl2, Cdc7, Anp32b,
Ssb, Siva1, Pparg, S100a6, Imp3, Snrpe, Serpina3n, Surf2, Gm2897, Styx, Serpine1, Mcm7, Cdca7l, Stmn1, Carm1, Amy1, Pdpn, Clpp, Slc7a5, Smc2, Slc39a8, H2az1, Ca3, Ivns1abp, LOC433053,
Rfc2, Gbp2

Down-regulated or lower (172):
4833439L19Rik, Abcd3, Abcd4, Acta2, Acy1, Adora1, Adprm, Agl, Anxa5, Aox1, Apbb1, Arfgap3, Arhgef5, Arl3, Arsa, Atp6v0b, BC005537, Blcap, Bmal1, Btg2, Btrc, Cacnb3, Cadps, Ccl27b, Cd59a,
Cdkn2b, Chic1, Cib2, Cnpy2, Cog6, Copz2, Cox6a2, Cxcl9, Cyfip2, Cyp4v3, Dcx, Ddc, Defb1, Dennd4c, Dio1, Dmpk, Dnajb2, Dnase1l2, Ece1, Eno2, Ergic3, Ero1b, Fam151a, Fhdc1, Fkbp1b,
Flcn, Foxa2, Frmd5, Frzb, G6pc2, Gaa, Gabarap, Gad1, Gbf1, Gch1, Gfra3, Glmp, Gm10845, Gng12, Gnpda1, Golga4, Gpd2, Grin2c, Gtpbp2, H1f2, H2-Q1, H3c2, Hdac6, Hsd17b11, Hspa1a,
Hspa1b, Hspa4l, Htatip2, Dap, Ift20, Igfals, Ighg, Ighg2b, Il11ra3, Il1r1, Il6ra, Inpp5j, Insrr, Ip6k1, Itm2c, Kazald1, Ldlr, Maged1, Maged2, Mbd6, Mdm2, Meg3, Mroh1, Mthfr, Mx1,
Myh14, Naga, Ndrg1, Neurod1, Nhsl3, Nit1, Nnat, Nqo1, Nr4a1, P2rx4, Papss2, Parp6, Parp8, Pax6, Pcsk1, Pdgfa, Pdx1, Pdzk1ip1, Phldb2, Pigr, Postn, Ppm1b, Ppp1r1a, Prepl, Prom1,
Prrg2, Ptprf, Ptprn, Pttg1ip, Rab24, Rasd1, Rcan3, Rnf34, Rps6ka2, Rsph3b, Saraf, Scg5, Sepsecs, Siah2, Slc12a7, Slc22a23, Slc2a2, Smap2, Smim48, Snhg11, Spsb2, Stx5a, Stxbp1, Sytl4, Tbc1d24,
Tbce, Tbrg1, Tcta, Tent5c, Th, Tmem119, Tmem229b, Tmprss2, Trappc1, Trp53inp2, Tspan7, Tspyl4, Ttr, Uba5, Ufc1, Vps37b, Wdr6, Wnt4, Wsb2, Zc3h3, Zfp568, Zfr2

Study: GSE4356
